GW9508
Homo sapiens, Harmonizome dataset DeepCoverMOA Drug Mechanisms of Action

Link: https://pubchem.ncbi.nlm.nih.gov/compound/11595431
Set type: drug perturbation
Association: gene-small molecule associations by differential expression of gene following small molecule perturbation
Measurement: protein expression by mass spectrometry

High expression (100):
PER2, DNAH5, NTSR1, SASH1, DEPDC5, ATG2B, TTLL4, TRAK2, PCSK9, MTRF1, ACTBL2, SPTBN4, MBOAT2, RNF135, DISP2, NUP62, TDRD9, RPS24, TSNARE1, CYP1A1, ACOX1, CCNQ, ITGB8, MPHOSPH9, ATXN2,
TIMM9, ARHGEF40, H2AZ1, GTF2F2, FBXO28, RPS7, SELENOW, SLC49A4, METTL6, MID2, KMT2B, COMMD8, RPL18A, SLC35C1, STYX, MAGEA2, RHOC, ARMCX3, SNRPA, RSL1D1, KLF10, CNDP2, CHRD, MEX3C, PRDM10,
CSTPP1, AKAP12, ABCB4, PHYH, ASB1, RPS3A, FAAH2, CANX, ACTG1, HNRNPU, HEXD, ANXA1, GALNT13, TIMM10B, KIAA1586, UBE2L6, S100A14, TWF2, HYPK, LYPLA2, CNBP, CBR1, LONP2, MYT1L, HNRNPL,
XTBD1, GSTO1, CENATAC, RPL31, MTERF4, GEMIN7, GCH1, ZFPM1, AGPAT1, EI24, S100A6, TOMM5, POLQ, SIAH1, VMA21, ATP6V1F, ZNF587B, TROAP, HNRNPH2, PSEN2, HNRNPA0, PIMREG, PPARD, FEZ2, RUVBL1

Low expression (100):
FER1L5 SGSH PIP DEF8 RUBCN CNNM1 ZSCAN25 BTBD3 FN1 HIPK2 ARG2 KCNAB1 DNAH9 KRT222 C14orf93 TET3 FKBPL H2AC18 FAM219A BFAR RBL2 HIPK1 PEX26 ABHD2 SULF2
MT1X RAB11FIP4 FKRP ZNF197 IFT70A CRY2 RHBDF1 MT2A DOCK11 RNF126 RMDN2 PGAP1 KLHL9 RPAIN MEGF8 MCRIP1 MCL1 S100A10 LRRC49 ZMYM6 TMEM160 C1orf52 SNRPF CCDC91 TMEM9B
TMC6 MKRN3 ZNF724 NAIF1 PROS1 CEP68 COL6A6 GRAMD2B ELF4 LAMA3 CBX7 TMEM65 ATP8B1 CMC4 SERF2 WWOX NLGN2 MIB2 SPTBN5 CPEB2 ZNF845 ATL1 PLEKHG5 ARHGAP22 PBLD
ARL4D METTL25 SIVA1 ZNF513 ATG4D SP140 ZKSCAN2 HSP90AB3P TXNDC15 LCP1 NEK3 MT1E SLC10A4 MT1L E2F8 ALG12 NDEL1 GTF2A1 GSTA1 RUSC2 LRP6 BMPR2 NHSL1 CREG1 ABITRAM
